Organism: Homo sapiens
Source: Enrichr library LINCS L1000 Chem Pert
Set type: genes differentially expressed after treatment with a drug or compound
Resource: https://clue.io/

Up-regulated or higher (43):
CACNA1I, UBQLN2, ZNF132, DDB1, BAX, MAIP1, GP9, ST8SIA3, NSUN6, SLC5A6, SLCO5A1, CPA4, DCUN1D4, SMC1A, ANP32A, ALOX5AP, CCL25, ASGR1, CBLL1, STK10, GRID2, IKBKE, RAB11B, INPP5B, EMX1,
PRKAG2, CDHR1, DYNC2LI1, ACTG1, CYLD, FERRY3, TUBB6, PMM2, RBM15B, FCGR2C, SLC27A3, CDH3, JUN, ARHGDIA, EHBP1, ASRGL1, MVB12B, HSD17B11

Down-regulated or lower (36):
ABCC6, AHCYL2, AMACR, AMDHD2, BAHD1, BHLHE40, BIRC2, BLNK, BLOC1S1, BTF3, CAPNS1, CCKBR, CDKN1C, CIAPIN1, CR2, CRB1, EID1, EPS8, ESR1, GADD45B, GHR, GRN, HESX1, HNRNPL, HTR5A,
IL16, KAT7, KCNJ12, KCNK5, KHDRBS3, NPRL3, PAGR1, PMP22, PRY, TRIM2, WDR83OS

Gene set: CPC013 ASC 24H-s-8599-10.0
